# CPC006 HT115 6H-ag-014699 (pf-01367338)-10.0

Organism: Homo sapiens
Source: Enrichr library LINCS L1000 Chem Pert
Set type: genes differentially expressed after treatment with a drug or compound
Resource: https://clue.io/

Up-regulated or higher (84):
ABCF2, AFF1, ANK1, AOX1, APBA1, ARF6, ARIH1, ATP5F1D, BAZ2A, BMP10, BNIP3, CCL17, CD80, CEP76, CEP85, COCH, COL4A3, CPD, CTSE, CYP1A2, CYP51A1, DBI, DPF2, DTNA, DUSP6,
EPOR, FGFR4, GOLGA2, HNF4A, HSPA8, HTR3A, HTR5A, HUNK, HUS1, IARS2, IDH3A, IGFALS, IGHM, IL12A, INF2, ITIH4, ITPR1, JAG2, KAZN, KCNK5, KCNS3, KLHL26, L1CAM, LDLRAP1, LMO4,
MAGI1, MEAK7, MLEC, MOG, MSX1, NUDT7, P2RY13, PATJ, PDK3, PLCE1, POU3F2, PPFIBP2, PPIA, PPP1R7, PRDM5, PRPF18, RAB3GAP1, RELB, SERPINA6, SYNRG, TALDO1, TANC2, TAX1BP1, TCEAL4, TCP11L1,
TCTN1, TDRD3, TOMM34, WASHC3, WDR7, WNT7A, WSB2, XK, XPNPEP2

Down-regulated or lower (86):
ABHD2 ACYP2 ADCK2 ADM AGBL2 AHNAK AK2 AKR1C1 AMT AMZ2 AP1M2 AP3S2 AQP1 AREG ARFRP1 ARHGAP25 ARHGAP35 ARL4C ASF1A ASGR2 ASPN ATXN7L1 AURKA B3GALT1 BBX
BCR BIRC2 BLK BMP2K BTC C1orf159 CACNA2D2 CACNB1 CASKIN2 CASP10 CCHCR1 CCL5 CCNF CD207 CD33 CDADC1 CDHR1 CDKN2D CEP135 CERS6 CFLAR CIB2 CLDN7 CLN5 CPNE6
CRB1 DCAF8 DENR DHRS12 DHRS2 DIAPH1 DKFZP547G183 DNAJC4 DNMT1 DOCK9 DOT1L DPY19L2P2 DUSP7 EHMT1 ELK1 ESS2 GDI2 GHITM GLP2R GP9 GTF2E2 HBB HCG4 HLF HLTF
HSPH1 KLF3-AS1 MELK NAXD PHKB RECK SFRP1 TMEM258 TRIM13 VAV3 ZMIZ1
